# GSE153189 2 V 3 INTERFERON GAMMA MOUSE

Organism: Mus musculus
Source: Enrichr library RummaGEO DrugPerturbations 2025
Set type: genes differentially expressed after treatment with a drug or compound
Resource: https://rummageo.com/

Up-regulated or higher (1307):
4833439L19Rik, Abca12, Abca5, Abcc1, Abhd11, Abhd5, Abl2, Abr, Abtb3, Acaa2, Aco1, Acot13, Acox1, Acp3, Acsbg1, Actr3b, Acvr1b, Adam10, Adam12, Adam17, Adam8, Adam9, Adamts9, Adap1, Adcy8,
Adgrf4, Adgrg6, Adgrl1, Adgrl3, Adora1, Adra2a, Adtrp, Aff2, Aff4, Ago1, Ago3, Agpat5, Agtpbp1, Ahcyl2, Ahnak, Ahnak2, Ak6, Akr1e1, Alas1, Alcam, Alg10, Mak, Amotl1, Ankrd10, Ankrd13a,
Ankrd22, Ankrd29, Ankrd9, Anxa1, Ap1s1, Ap1s2, Ap3b1, Ap4m1, Apaf1, Apc, Aplp2, Appl2, Aqp3, Aqp5, Aqp9, Arap2, Areg, Por, Arhgap19, Arhgap21, Arhgap32, Arhgef12, Arhgef18, Arhgef28, Arhgef3,
Arhgef4, Arid1a, Arid2, Arid4a, Arid4b, Armc6, Arpc1b, Arpc3, Arpc5, Arrdc3, Arvcf, Bnc1, Aspa, Ate1, Atf7ip, Atg4d, Atg9b, Atl2, Atox1, Atp10b, Atp11a, Atp13a2, Atp13a3, Atp2b3, Atp2b4,
Atp5f1a, Atp5f1b, Atp5if1, Atp5mf, Atp6v1d, Atp8b1, Atrnl1, Atrx, Atxn1, Atxn7l3, Atxn7l3b, B3galnt2, B3glct, B4galnt1, Bad, Bag4, Baiap2l1, Baz1a, Baz1b, Baz2a, Bbox1, Bcl6, Bcl7a, Bcl7b, Bcl9l,
Bcr, Bdh1, Bdp1, Bicd2, Bicdl1, Birc5, Blnk, Bltp3b, Bmpr2, Bok, Bpgm, Bpifc, Bptf, Braf, Brat1, Brd10, Brd9, Brwd1, Bspry, Btbd1, Btbd10, Btbd16, Btf3, Btg1, Btg2,
Btn1a1, Bud23, Bud31, C1qtnf1, C2cd2, C2cd2l, Ca12, Ca5b, Cab39l, Cachd1, Cacnb3, Calm3, Camk2n1, Camkk1, Camkk2, Camsap2, Camsap3, Cand1, Cant1, Capg, Capn2, Card14, Cast, Casz1, Cav1,
Cav2, Cavin1, Cbl, Cbx2, Cbx8, Ccar1, Ccdc127, Ccdc50, Ccdc59, Ccdc88c, Ccnb1, Ccnt1, Cct2, Ccz1, Cd109, Cd44, Cda, Cdadc1, Cdc14b, Cdc25b, Cdc42bpb, Cdc42bpg, Cdh13, Cdk13, Cdk2,
Cdk2ap2, Cdk8, Cdkl2, Cebpd, Cecr2, Celsr2, Cenpc1, Cep120, Cep128, Cep170b, Cep290, Cep350, Cerk, Cers5, Cert1, Cetn3, Chchd10, Chd7, Chfr, Chl1, Chml, Chrnb1, Chst3, Chst7, Chuk,
Cited2, Ckap2, Cks2, Clcn4, Cldn4, Cldnd1, Clip2, Clip4, Clk3, Cln8, Clock, Clpb, Clptm1l, Cltb, Cmbl, Cnot2, Cnst, Cobl, Col17a1, Col18a1, Col19a1, Commd1, Copg2, Coq7, Coro2a,
Coro7, Cox14, Cox19, Cpa2, Cpne1, Cpne3, Cpox, Cpsf4, Cpt1a, Cpt2, Cr1l, Cracr2b, Creb1, Crip1, Crip2, Crybg2, Cs, Csgalnact1, Csnk1g1, Cstb, Ctnnbip1, Ctsh, Ctsl, Ctxn1, Cux1,
Cwh43, Cxadr, Cyb561, Cyb5r3, Cyc1, Cyp19a1, CYP2F1, Cyp4b1, Cyria, Cystm1, Cyth1, Cyth3, Daam1, Dab2ip, Dag1, Dagla, Daglb, Dazap2, Dbndd2, Dcaf10, Dcaf4, Dclk1, Dctn2, Dcun1d2, Dcun1d4,
Ddhd2, Ddx19b, Ddx41, Ddx46, Degs1, Dek, Dennd5b, Depdc1b, Depdc5, Depp1, Deptor, Dffa, Dgcr8, Dgka, Dgkz, Dglucy, Cit, Diaph1, Diaph2, Dicer1, Dip2a, Dip2b, Dipk1a, Dlat, Dmac1,
Dmkn, Dmxl1, Dmxl2, Dnai4, Dnajc14, Dnajc21, Dnajc6, Dnmt3a, Dock8, Dock9, Dok5, Dph3, Dpp8, Dpy19l4, Dsc2, Dsg3, Dspp, Duox1, Duox2, Duoxa1, Dusp11, Dusp14, Dusp18, Dusp7, Dvl1,
Dvl3, Dynlt3, Dyrk2, Dysf, E2f7, Eapp, Echdc1, Echs1, Eci2, Ecm1, Edem3, Edrf1, Eea1, Efl1, Efna3, Efnb2, Egfr, Ehbp1l1, Eif2ak1, Eif2s1, Eipr1, Elapor2, Elavl2, Elf5, Ell2,
Elovl7, Eml1, Emx2, Enah, Endod1, Engase, Entpd3, Entpd5, Eogt, Eomes, Epas1, Epb41, Epc2, Epgn, Ephb4, Ephx1, Epn1, Epn2, Epn3, Erbb3, Erbin, Ereg, Erlin2, Esrp1, Esrp2,
Esyt1, Esyt2, Esyt3, Evi5, Evpl, Exd1, Exoc1, Exoc2, Exoc3, Ezr, Faah, Faf2, Fam117b, Fam120a, Fam151b, Fam193a, Fam199x, Fam8a1, Fancc, Far1, Fasn, Fat2, Fbrsl1, Fbxl5, Fcf1,
Fcho2, Fermt1, Fgd3, Fgd6, Fgfbp1, Fgfr2, Fhip2a, Filip1l, Fis1, Fktn, Flot2, Flrt2, Flt1, Fmn1, Fmnl1, Fnta, Fntb, Fosl2, Foxf2, Foxo6, Foxq1, Frmd4a, Frs2, Fth1, Fut8,
Fut9, Fxyd5, Fzd6, G2e3, Galnt18, Galnt4, Galr2, Gan, Gas2l3, Gatm, Gch1, Gcnt2, Rgs16, Gdi2, Gfm2, Gfod1, Ggt6, Gigyf2, Git2, Gjb5, Gjd3, Gls2, Gls, Gltp, Glyr1, Gmnn,
Gna12, Gnaz, Gnb2, Gne, Golga4, Golga7, Golgb1, Gpbp1l1, Gpd1l, Gpr137b, Gpr161, Gpr87, Grhl3, Gse1, Gstk1, Gsto1, Gtf2i, Gtf2ird2, H2ax, Hadha, Hadhb, Hagh, Hdac3, Hdac4, Hectd3,
Hectd4, Helb, Helz, Hephl1, Hes6, Hexim1, Higd2a, Hivep1, Hivep2, Hivep3, Hmgb1, Hmgcr, Homer1, Hook3, Hoxa10, Hoxb13, Hspa4l, Hspb1, Hspb8, Hsph1, Ice1, Icmt, Idh1, Idh3a, Idi1,
Ids, Ier3ip1, Ifngr1, Ifngr2, Ift54, Igf1r, Igsf9, Ikbke, Il10rb, Il13ra1, Il18r1, Il1r1, Il33, Il4ra, Il6st, Impact, Impdh1, Ina, Inafm1, Inf2, Inhba, Ino80c, Ino80d, Inpp4b, Inpp5f,
Insr, Ints1, Ints15, Ints2, Ipmk, Ipo13, Ipo9, Iqce, Iqgap1, Irak4, Irf5, Irf6, Irgq, Irs1, Isca1, Itga6, Itgav, Itgb4, Itgb8, Itpkc, Itpr3, Itprid2, Itsn2, Jade3, Jag1,
Jag2, Jarid2, Jmjd1c, Jmy, Jph1, Jup, Kcnh3, Elk3, Kcnj15, Kctd12, Kctd15, Kdm1b, Kdm2a, Kdm5c, Kdm7a, Khsrp, KIAA1217, Kidins220, Kif13a, Kif1b, Kif22, Kif26a, Kif27, Kif2a, Kif5b,
Kif9, Kitl, Klc1, Klf6, Klhl12, Klhl20, Klrg2, Kmt2c, Kmt5a, Knl1, Kntc1, Kpna1, Krit1, Krr1, Krt14, Krt6a, Krt8, L1cam, L2hgdh, L3mbtl3, Lama3, Lamb3, Larp4, Larp4b, Las1l,
Lats1, Layn, Lcor, Ldah, Ldha, Dld, Ldlrap1, Lemd3, Lfng, Lhx2, Limk2, Lin7c, Llph, Lman2, Lmln, Lmo1, Lmtk2, Lnpep, Lnx2, Lpgat1, Lratd1, Lrig1, Lrrc58, Lrwd1, Lsm11,
Lta4h, Ltbp1, Lysmd3, Lyst, Macf1, Maco1, Macroh2a1, Mad1l1, Madd, Man1a, Man2a1, Map1b, Map2k7, Map3k2, Map3k5, Map3k6, Map3k8, Map4k4, Mapk11, Mapk12, Mapk3, Mapk6, Mapkapk3, Mark2, Marveld2,
Masp1, Mast2, Mast4, Mbd6, Mboat1, Lpcat4, Mcc, Mcm9, Mdh2, Mdm2, Med10, Med13l, Megf9, Mepce, Metap2, Mettl1, Mex3b, Mfn2, Mfsd6, Mgam, Mgat4a, Mgst3, Mical2, Mical3, Micall2,
Micos10, Mid1ip1, Mid2, Mier3, Mif, Mif4gd, Mims1, Mindy2, Mink1, Mis18bp1, Mmgt1, Mmp15, Mmp25, Mob1b, Mon2, MORC2, Morc4, Morf4l1, Mospd3, Moxd1, Mpc1l, Mpg, Mpp7, Mpzl1, Mpzl3,
Mreg, Mroh2a, Mrpl33, Mrpl4, Mrpl42, Mrps30, Mrs2, Mrtfa, Msn, Msrb3, Mtcl2, Mthfd1l, Mthfd2l, Mtr, Mtrex, Mtrr, Myh7b, Myl6, Myo5a, Myo5b, Myof, Naa35, Nab1, Naca, Nadk,
Nap1l1, Napepld, Narf, Nat14, Nav3, Nbeal1, Nbeal2, Ndufaf2, Ndufs4, Ndufs6, Nectin1, Nedd1, Nedd9, Nek7, Nemp1, Net1, Neurl1b, Nfe2l2, Nfia, Nfkb2, Nfkbia, Nfrkb, Nfs1, Nhlrc2, Nkd2,
Nln, Nlrx1, Noct, Nop16, Notum, Npepps, Nptxr, Nqo1, Nqo2, Nr1d1, Nr4a2, Tec, Nrarp, Nsd1, Nudt1, Numa1, Nup107, Nup210, Nupr1, Nxt2, Ocel1, Ocln, Oga, Ogdh, Ogfod3,
Opa1, Orai1, Orm1, Os9, Osbpl11, Osbpl8, Oxr1, Pabpc4, Padi3, Padi4, Pak1ip1, Pak3, Pak4, Pals1, Pan3, Parm1, Patl1, Pbrm1, pc, Pcbp3, Pcdh1, Pcdh7, Pcgf3, Pcnx1, Pcyt1a,
Pdap1, Pdcd6, Pdcl, Pde1c, Pdgfb, Pdik1l, Pds5a, Pds5b, Pdzd2, Pdzd4, Pea15a, Pfas, Pfkfb2, Pgap1, Pgm2l1, Phactr4, Phf1, Phf20l1, Phospho1, Pi4ka, Pik3r1, Pik3r3, Pip4k2c, Pip5k1b, Pitpna,
Pknox2, Pkp1, Pkp2, Pkp3, Plau, Plbd1, Plcb3, Plcg2, Pld2, Plec, Plekha1, Plekhg3, Plekhh1, Plekhm3, Plpbp, Pls1, Plxdc1, Plxna2, Plxnb2, Pnkd, Pnn, Pnpla6, Poc1b, Poc5, Podxl,
Pof1b, Polb, Polg, Polr1d, Polr3g, POM121C, Pon2, Pou2af1, Ppargc1b, Ppia, Ppip5k1, Ppl, Ppm1h, Ppp1r12a, Ppp1r13l, Ppp1r14c, Ppp1r14d, Ppp2r3a, Ppp2r5c, Pptc7, Prc1, Prdx1, Prelid1, Prkaa1, Prkag1,
Prkag2, Prkar2a, Prkar2b, Prkca, Prkch, Prkd1, Pkd2, Prkdc, Prlr, Prr11, Prr14l, Prr15l, Cap1, Psapl1, Psd, Pstpip2, Ptar1, Ptbp3, Ptk2b, Ptpn12, Ptpn3, Pura, Purb, Pym1, R3hdm2,
Rab15, Rab35, Rab3gap1, Rab5b, Rab6b, Racgap1, Rad17, Rad50, Rala, Ralgapa1, Ralgapb, Ralgds, Ralgps2, Rap1b, Rap2a, Rapgef3, Rapgef5, Rapgef6, Rapgefl1, Raph1, Rasa1, Rasa2, Rasa4, Rasal2, Rassf10,
Rassf3, Rassf6, Rassf9, Rbbp8, Rbm38, Rbms2, Rc3h1, Rdm1, Reep3, Rel, Rere, Rev3l, Rexo2, Rflnb, Rfx7, Rhbdf2, Rhou, Rictor, Rlig1, Rlim, Rmi1, Rnd2, Rnf11, Rnf141, Rnf144b,
Rnf145, Rnf38, Rnf41, Rnf43, Rnf6, Rpl21, Rpl41, Rps23, Rps26, Rps6ka3, Rps6kb1, Rrbp1, Rreb1, Rundc3a, Runx1, Rxra, S100a14, S100a16, S100a3, S1pr2, Sack1a, Sack1b, Sacm1l, Samd12, Sanbr,
Sarnp, Sash3, Saxo6, Sbf2, Sbno1, Sbno2, Sbsn, Scamp1, Scin, Scml2, Scrib, Scyl2, Sdha, Sec14l1, Sec14l2, Sec22c, Sel1l, Sel1l3, Selenoi, Sema3f, Sema4d, Sema5a, Senp6, Septin9, SERF1B,
Serpinb10, Serpinb13, Serpinb2, Serpinb5, Serpine1, Sertad4, Setd2, Sfr1, Sgcb, Sgk1, Sgk3, SGO2, Sgtb, Sh3bgrl2, Sh3bgrl3, Sh3pxd2a, Sh3pxd2b, Shcbp1, Shkbp1, Shtn1, Sik2, Sipa1l3, Sirt7, Skic3, Slain2,
Slc16a2, Slc18a1, Slc1a1, Slc22a23, Slc25a3, Slc25a39, Slc25a5, Slc26a1, Slc30a5, Slc30a9, Slc34a2, Slc35f6, Slc35g1, Slc38a10, Slc38a2, Slc38a6, Slc44a1, Slc44a2, Slc45a3, Slc4a2, Slc52a3, Slc5a3, Slc5a8, Slc66a3, Slc67a2,
Slc6a4, Slc6a8, Slco3a1, Slco4a1, Slitrk5, Slk, Slpi, Sltm, Smad5, Smap1, Smarca2, Smarcc2, Smarcd2, Smim20, Smurf1, Smurf2, Snai3, Snapc2, Snrpf, Snrpn, Snta1, Snx13, Snx15, Socs2, Socs6,
Sorcs2, Sox13, Spag5, Spag9, Spats2l, Specc1, Spef1, Spen, Spink5, Spire1, Spmip3, Spop, Sprr1b, Spryd3, Spryd4, Sptbn2, Sptlc1, Srd5a1, Srgap1, Srgap2, Srrm4, Srrt, Ssbp2, Ssh2, Ssna1,
Ssr1, St3gal2, Stard10, Stat6, Steap4, Rp2, Stom, Ston2, Stxbp6, Suds3, Sulf2, Sult2b1, Sumo2, Sumo3, Sun1, Susd6, Svil, Syk, Syne1, Syne2, Synj1, Synrg, Syt5, Tacc3, Taf2,
Taf4b, Taf6, Tagln2, Tanc1, Taok1, Tars3, Tasor, Tbc1d2, Tbc1d30, Tbcd, Tbk1, Tbl2, Tcf7, Tcim, Tdrd1, Tead1, Tecpr1, Tedc1, Polk, Tent5b, Tet3, Tfap2a, Tfcp2l1, Tfdp1, Tgfbi,
Tgfbr1, Tgm5, Thap2, Thoc2, Thoc3, Timm44, Tjp2, Tlcd3a, Tle5, Tmbim1, Tmc7, Tmem106b, Tmem170b, Tmem183a, Tmem19, Tmem245, Tmem267, Tmem41a, Tmem63a, Tmem64, Tmem94, Tmod3, Tmpo, Tmtc3, Tnfaip8l1,
Tnpo1, Tnrc18, Tnrc6c, Tns2, Togaram1, Tomm7, Top2b, TP63, Tpd52, Tpp1, Tprn, Trabd, Traf3, Trak2, Trappc13, Trappc4, Trim36, Trim65, Trip11, Trip6, Trmo, Trp53inp2, Trpv3, Trrap, Tsfm,
Tsku, Tspan1, Tspan14, Tspan17, Ttc23, Ttc39a, Ttc7, Ttc9, Ttll10, Tuba8, Tubgcp3, Twf1, Txnrd3, Ube2c, Ube2n, Ube2o, Ube2q2, Ube3a, Ube4a, Ubqln1, Uevld, Ufl1, Uimc1, Ulk2, Unc13b,
Uqcrh, Usp15, Usp34, Usp46, Usp53, Usp54, Vamp3, Vdr, Vipr1, Vkorc1l1, Vps13b, Vps13d, Vsig10, Vsnl1, Wdfy3, Wdr35, Wdr44, Wdr45b, Wdr62, Wipf2, Wnt4, Wnt9a, Xpot, Xpr1, Yod1,
Ythdc2, Ywhah, Zbtb16, Zbtb35, Zbtb38, Zbtb39, Zbtb42, Zbtb44, Zbtb7b, Zc2hc1a, Zc3h10, Zc3h4, Zdhhc21, Zdhhc3, Zdhhc4, Zdhhc9, Zfc3h1, Zfp185, Zfp36l1, Zfp46, Zfp521, Zfp664, Zhx1, Zmiz2, Zmynd11,
Zmynd15, ZNF282, ZNF558, ZNF597, ZNF7, Zzef1

Down-regulated or lower (1500):
Sox5 Atl1 Ctsz Pigr Lrrc8e Dnaaf3 Ripor2 Nid1 Irak2 Plcl2 Zfp827 Psmb1 Tnfsf10 Palld Spaar Mllt1 Fam117a Lhfpl1 Arhgap28 Cmtr1 Soat1 Dnajc19 Slain1 Spg7 Bbs7
Irf8 Amer1 Lrrc40 Idnk Ripk2 Rnase12 Setdb1 Slc37a1 Epb41l1 Rims3 Pik3ap1 Tmem184a Dhps Disp1 Trim25 Tsc22d2 Clcc1 Fam219a Gna14 Col11a1 Hmcn1 Cyp7b1 Atf3 Nod1 Galm
Pakap Slc15a2 Mrpl9 Ptov1 Arnt2 Mamdc2 Mvb12a Ccdc149 Stk10 Cope Hap1 Prdx4 Runx3 Eppk1 Dusp4 Chst11 Cldn7 IFI27L2 Ahcyl1 Bcar3 Ehf Vgll3 Dclre1a Kctd17 Farp1
Ptn Casp7 Tor1aip2 Frem2 Isg20l2 Ube2l6 Zdhhc12 Adgrl2 F2r Trafd1 Slc7a2 Nampt Il15ra Gadd45b Ogfr Scara5 Mnmip1 Numbl Tex15 Smim3 Rad51ap2 Abcc4 Myorg ZNF221 Nuak2
Iffo2 Surf6 Gfpt1 Ctps1 Fxr1 Krt19 Septin3 Cct3 Uchl1 Asap1 Egr2 Dexi Prpf3 Mitd1 Tnfrsf14 Ilf3 Pced1b Khdrbs3 Mlkl Ptpn22 Eps15l1 Slc30a7 Emp3 Ddx24 Slc4a4
Ptges Tnrc18 Gemin5 Hunk Ghrl Fstl3 Sap30 Mef2d Tmcc3 Ndufb5 Plppr3 Fdft1 Psmb8 Arhgef5 Gcnt1 Pex19 Tpm1 Sorbs3 Limd2 Igf2bp1 Fbln2 Plppr2 Klhdc4 Hpse Ankmy2
Sirpa Zc3h12b Rnf213 Krtcap2 Plscr2 Ankfy1 Ctsa Smim10l2a Krt23 Tbcel Mgarp Vamp5 Fbxo39 Rspo3 Aup1 Bambi Elapor1 Fchsd2 Spcs1 Efhc1 Prom2 M1ap Ppp1r15a Synpo Sfmbt2
Dvl2 Nfix Prdm1 Dll1 Cmtm3 Col9a3 Kif24 Nmnat3 Ppp1r26 Wdr55 Scly Efemp2 Myo5c Il12rb1 Cbx6 Bex2 Ly75 Dab2 Maml2 Mat1a Dennd3 Obsl1 Oas3 Gnpat Kit
Banp St3gal5 Fabp5 Enox1 Gar1 Fbxo32 Dnmbp Mbtps1 Crebrf Tmem201 Me3 Psmf1 Armcx2 Spsb4 Ehhadh Map9 Flywch1 Foxo1 Wdr47 Sfrp1 Lck Fanca Zcchc24 Rtn1 Desi1
Dgkk Abcd1 Kiz Sparc Fkbp14 Itch Spart Mri1 Tmem151a Shfl Alox12 Znhit6 Lgals3bp Cotl1 Nsfl1c Adamts1 Sec22b Cry2 Mindy1 Stk40 Helz2 Acsbg2 Vcan Nr1h2 N4bp1
Rps27a Patz1 Manbal Alx1 Prxl2b Tmbim4 Gprasp3 Grn Sytl4 Sh3kbp1 Samd9l Gng7 Fkbp11 Dapp1 Tceal9 Herc6 Sppl2a Bmp1 Ints3 Pip5k1a Ctrl Trim14 Krt7 Man1a2 Wars2
Prickle1 Psrc1 Pou3f1 Cstpp1 ZNF23 Plpp6 Ip6k1 Mboat7 Cdhr4 Slc30a6 Bsg Cbr3 Fmo5 Tbrg1 Alg5 Ergic3 Prelid2 Nipsnap1 Mocos Rtp4 Acp6 Gria3 Sin3b Tmem154 Mphosph6
Fgf13 ZNF205 Fam184a Mr1 Enkd1 Adamts3 Psma4 Rfx5 Znfx1 Il11ra1 Adamtsl4 Ada Onecut1 Rbm34 Afg2a Ovca2 Itga7 Tdrkh Zfp37 Mvd Mtss2 Coq9 Prss16 Plekhs1 Phactr1
Hdgf Lrrk2 Fam20c Nubp1 Zc3hav1 Tlr6 Lamtor2 Nob1 Dusp1 Magee1 Gjb2 Poll Fgf15 Chka Pald1 Tor4a Myh2 Arhgef15 B3galt1 Tspan15 Tmem141 Cldn9 Unc93b1 Hrh2 Eva1b
Pogk Cc2d1b Cntln Msto1 Sort1 Prr13 Akap12 Tsnax Usp33 Gaa Kars1 Tulp3 Agpat4 Col5a2 Mest Fer Adamts10 Sbspon Fbxo2 Spsb1 Mrpl17 Chpf Kirrel1 Col4a1 Msx2
Mrpl47 Ltbp3 Stxbp1 Abcg2 Ostn Tmem231 Tcf25 Boc Stat1 Clu Fbxo44 Slc16a3 Ampd2 Nol4l Cdc42se1 Arrb1 Tuft1 Fbxl2 Fdps Mageh1 Ltbp4 Tnc Uqcrb Mdc1 Mcm6
Plk2 Smyd5 Nap1l4 Pfn2 Hyal2 Scpep1 Smim1 Trub2 Xaf1 Sdr42e1 Farsa Col2a1 Rnf152 Ptprz1 Lrrn3 Thbs1 Rnf31 Pgrmc2 Stat2 Rnf19b Rbmx2 Rassf2 Ctss Smarca1 Psmd3
Prcd Sipa1l1 Zfp354b Prune1 Nudt16 Polr2c Rhoj Ing2 Ifi30 Tcea3 Cstf2t Adsl Tada2a Exo5 Loxl3 Lpcat1 Arfgap1 Zfp647 Hdc Krt5 Aph1a Arhgef16 Spns2 Dusp10 Nmd3
Spns3 Cx3cl1 Enpp5 Tmem18 Egr1 Tst Gba1 Dok1 Rtca Psmb10 Nmi Oxtr Cmip Tor1aip1 Zfp354c Tmem140 Shc1 Parp11 Pnpla7 Slc44a3 Slc2a6 Cdc50b Cnmd Saraf Supt20
Acp5 Tapbp Kcnh8 Parp12 Npnt Csdc2 Dnttip2 Prpsap2 Rabggtb Gga2 Sorbs1 Id3 Rps6ka2 Bscl2 Piezo1 Copz2 Ciita Tmem192 Gnao1 Ppt2 Xylt2 Tle6 Grb14 Mindy4 Lgals8
Fxyd1 Txndc16 Ppa2 Ccn5 Il15 Taf5l Ppic Foxd2 Rora Cfap20 Ap4b1 Asb16 Cfdp1 Arhgef26 Slc25a4 Clca2 Psma5 Rbms3 Vasn Mtln Il18bp Rps20 Trabd2b Mllt11 Rpl22
Nacc1 Asah2 Pcdha11 Ddah1 Slc25a23 Ift27 Letmd1 Scamp5 Tex2 Xkr8 Hk2 Tcaf2 Galk1 Usp11 Sema4f Ptprk Nt5e Cttn Qsox1 Katna1 Mmp16 Bace1 Tmem38a Pdgfrl Them6
Tapbpl Tdrd7 Dlgap3 Dap3 Jak2 Tmem106a Foxg1 Slc36a4 Pkn1 Gpr107 Gdf11 Ppp1r9b Necap1 Dnase2a Steap2 Myo18a Dhx35 Med28 En2 Tssc4 Psmb9 Anp32e Itgb3 Loxl4 HLA-DQA1 Akip1
Kcne3 Susd4 Gpat3 Wfs1 Tmprss2 Ntpcr Pard3 Axin2 Rnf144a Palmd Tmem207 Als2 Dcaf15 Col9a2 Psmg4 Pdpn Ptpra Jrk Rnf114 Ctps2 Fbxo17 HLA-DMA Prnp Smg5 Pnpla2
Igfbp5 Csf1 Sf3b4 Casp6 Prdm11 Tspan9 E2f5 Mthfs Rsph1 Rab19 Pkdcc Glt1d1 Itpk1 Gphr Rab5c Ogn Pdgfd Lgals9 Actg1 Emc8 Irf2 Extl2 Hrct1 Rgs22 Pkn2
Kcnh5 St6galnac2 Pogz Ift46 Cldn23 Apol6 Zc3h7b Rsu1 Trpm6 Rhbdl2 Adgrg2 Bloc1s6 Fmnl3 Src Rbm43 Trim21 Smpd1 Twsg1 Chtf18 Procr Cubn Tspyl2 Ipo4 Tmem59l Fnip2
Dus2 Pmepa1 Vsir Fkbp7 Ptpru Ubd Ptms Dcp2 Ccng2 Cnn2 Chpt1 Psme2 Ctsd Naxe Dcakd Gata4 Chst5 Tlr3 Adamts14 Cdyl2 Arid3b Ube2q1 Daxx Zfp354a Zranb2
Rprm Rabepk Fhod3 Hsd17b11 Fgfrl1 Alkbh3 Scnn1b Etnk1 Ust Mast1 Itga8 Cpm Arel1 Greb1l Dhx36 Tnfrsf1b Ank Csde1 Lmo4 Obi1 Krt17 Rbm8a Zfp287 Aurkaip1 Itpripl2
Acd Heg1 Ripply3 Ptges3l Frmd4b Mark1 Lpar3 Ildr1 Cth Tmem221 Snx18 Shisa5 Rad9a Tctn2 Meak7 B4galt4 Nkx3-1 Rpl34 Armcx6 Hcfc1r1 Tor3a Tubgcp2 B3gnt3 U2af1 Arln
Ubqln4 Sec62 Pcdh18 Rnf135 Usp6nl Isoc1 Cd1d1 Ajm1 Armc1 Mtmr11 Tle4 Fbln7 Mettl15 Samhd1 Homer2 Rusc1 Hmgb2 Cul7 Dmd Tshz2 Rtcb Gtf2f1 Rnf115 Scn8a Helq
Asap3 Aifm2 Mthfsd Psme1 Fhdc1 Prtg Ccdc90b Pygo2 Sec24b Psmb4 Cyp4v3 Ulk4 Dpysl3 Stx4a Leprotl1 Sik1 Slc9a1 Adgrd1 Armcx4 Crlf3 Kif19a Exosc2 Slc28a3 Igfbp2 Pnp
Elovl4 Capza1 Riok2 Pttg1ip2 Syn1 Misp Adar Nfkb1 Mb Itga3 Hspa2 Kat2b Dzip3 Themis2 Rangrf Slc16a13 Tspan7 Gprc5c Btbd3 Scrn1 Serpinf1 Fblim1 Tinagl1 Snx10 Cyld
Csnk2a2 Ocm Pdlim5 Ppp1r13b Sidt2 Elmo3 Irf2bp2 Xrcc1 Pomk Ndrg4 Hspbap1 Kank4 Wls Tnfrsf21 P3h4 Fbln1 Shoc1 Fam20a Trmt1 Slc35f1 Aida Rflna Rbpms Hadh Fap
Ca7 Fbn1 Dhx38 Psmc3 Enc1 Psma1 Mtg2 Dock5 Fibin Ciart Aldh7a1 Apobec1 Sox11 Creb3 Gid8 Macroh2a2 Trim56 Fbln5 Cald1 Cryz Chst14 Mtfr1 Pspc1 Wwp2 Agtrap
Sacs Tsr3 Rpl18a Dbnl Ggct Tmco4 Loxl1 Fndc3b Cd74 Dbt Calhm4 Uggt2 Slc35b2 Brsk1 Ccdc166 Sorbs2 Ptpn6 Dnpep Tspan12 Orc6 Cldn3 Gabrp Agl Atp6v0d1 Slc1a3
Bricd5 Ece1 Itpka Tgm1 Cttnbp2nl Dusp6 Rhoc Nkapl Slc30a2 Hacl1 Nlrc5 Nub1 Usp44 Tmem14a Klhl22 Epsti1 Prex1 Ltap1 Shc3 Crlf1 Slc9a8 Vmac Zfp697 Tra2a Igsf3
Adh5 Sgcd Ccn1 Septin6 Gsdmd Sipa1 Gprc5a Snph Fzd9 Maged1 Rwdd3 Mov10 Ifih1 Rmdn3 Cavin2 Slc39a7 Ecrg4 Aplp1 Dctn6 Amph Rad23a Wnk2 Parp14 Dhrs9 Dlc1
Tsc22d3 Il17rc Etv6 Cnksr3 Ctsf Fadd Rhbg Cmklr1 Ptgr1 Tars2 Myd88 Gtf2b Fsaf1 Plekhb1 Larp1 St6galnac4 Ldhb Prkacb Ptrh2 Nos2 Snrnp27 Siglec1 Klhl26 Socs1 Sqstm1
Ttc38 Arhgef9 Actl6a Nbea Hopx Efcab3 Slc35a3 Srf Hint2 Epb41l4a Polr3c Nes Hcrtr1 Asb13 Vegfb Iqsec1 Dtna Col4a2 Flot1 Irs2 Lynx1 Camk1 Sall2 Katnb1 Hirip3
Sh3bp5 Adgrg3 Smoc1 Wdtc1 Haus8 Cpq Trp53i11 Slc23a3 Asf1b Dennd2b Dcaf11 Col9a1 Rex1bd Shox2 Itih6 Stard8 Zgrf1 Poli Tgm2 Epb41l3 Slc38a1 Bicdl2 P3h1 Gatad2b Wnk4
Neil3 Ilk Pskh1 Exosc8 Bcam Slc39a8 Pcsk6 Pamr1 Fbxl7 Manba Mgp Aldoc Ddx49 Aldh1a3 Mtx1 Rnpep Gramd2a Tmem98 Tsc22d1 Tmbim6 Id4 Slc25a22 Fam234b Ccnq H6pd
Afap1l2 ZNF782 Flad1 Nfu1 Dcun1d1 Pinlyp Adgra1 Gas7 Sh3rf2 Fads1 Rerg Cmpk2 Csrp1 Jade2 Parp2 Flywch2 Atp6v0a2 Dhx58 Mtus1 Man2b1 Slit3 Mia Clip2 Fam229b Aga
Bche Adamts20 Epb41l4b Magi3 Mrpl24 Pla2g6 Pik3ip1 Abhd16a Ttc13 Afap1l1 Borcs8 Qpct Tmed1 Acan Hs6st3 Trim26 Brd3os Dpysl5 Epdr1 Armcx1 Mcf2l Papln Pla2g12a S1pr1 Ccnd1
Phldb1 Vps72 Ccrl2 Wdr72 Pcgf5 Fam114a1 Sdc3 Dhodh Ccdc28b Ccdc102a Wdr31 Sms Parp9 Armc3 Babam1 Steap1 Lrp11 Otud7b Dhtkd1 Hip1 Dhcr7 Zfp239 Rnd3 Tap1 Rasgrf1
Pter Ptgs1 Pltp Trim45 Tma16 Cwf19l2 Fbxo7 Ehd3 Mgrn1 Gtpbp3 Cd81 Tspan2 Emid1 Hhat Apln Crtc1 Nthl1 Wtip Tpm3 Gca Tceal8 Tap2 Ank3 Cxcl12 Maob
Uba7 Pgp Dusp5 Tspan6 Mocs1 Pros1 Crem Tmem71 Lancl1 Pla2g7 Cmtm8 Trp53bp1 Ell Fam171a1 Matn4 Vps52 Nhlrc3 Selenof Npr2 Gata3 Phc2 Mcl1 Zfp365 Palm Morn4
Dclk3 Gcdh Pard6a Ulbp1 Usp25 Prcc Prmt6 Tmem156 Otud4 Lzts1 Phgdh Rab8a Mfge8 Dph7 Pla2g4c Nppb Gbe1 Nr4a1 Plgrkt Abcd3 Gdpd2 Parp10 Plekha2 Ppp1r3b Ddx47
Ensa Cped1 Syngr1 Fam241b Chd1l Cers2 Pkhd1l1 Golim4 Slc25a44 Agk Myo9b Otogl Sytl2 Aass Zfp507 Larp7 Mrps2 Dync2i2 Ephb1 Parp4 Xpo6 Tcf24 Zfp202 Fam110b Gm2a
Sclt1 Tcirg1 Triobp Tril Cog4 Zwint Atp8b2 Syt1 Strip1 Rnf121 Uap1l1 Igsf9b Unc13d Snn Spry1 Trerf1 Slc37a3 Wnt5b Lgr6 Thtpa Pdss1 Slc12a7 Bcl9 Aldh1b1 Slc24a3
Ppp1r1b Nrk Mpv17l Ydjc Foxc2 Fn1 Tmem47 Nr2c2ap Noazfp Clmn Nufip1 Smpdl3a Gnl1 Glul Ldhd Bst2 Mamld1 Dnajc27 Tusc3 Lbh Srsf11 Tgfb3 Tmem125 Gas6 Krabd3
Cdt1 Zfp2 Scfd1 Itprip Rpusd3 E2f1 Fat4 Mccc1 Marchf5 Cd276 Adam33 Usf1 Ddx20 Nid2 Nsmce4a Pars2 Scml4 Plac9 Akap7 Cog2 Tcf7l2 Mapk9 ZNF25 Krt15 Batf2
Trim69 Tm7sf2 Cd274 Fhl2 Zbtb12 Pigk Taf7 Bcl10 Ngf Tigd2 Pmvk Plod2 Ankrd37 Kcna6 Mfsd1 Epha4 Erap1 Phf19 Serpine2 Ythdf3 Ifit2 Stk39 B2m Lrch2 Akap11
Bcas2 Ranbp17 Rgs19 Psd2 Cacna1c Trim44 Cisd2 Dctd Tspyl4 Fam111a Rassf4 Stac2 Eif2ak2 Wdr77 HLA-DMB Metap1 Nceh1 Psmd4 Usb1 L3hypdh Kif3c Inppl1 Birc2 Rhpn2 Il17b
Parp3 Cdh23 Maged2 Trmt1l Id2 Papss1 Rigi Foxred2 Rcbtb1 Ccdc89 Plscr3 Vim Syt9 Plaat3 Atp13a1 Evc2 Xdh Neurl1a Arhgap44 Zbed3 Rbck1 Siah2 Ubxn8 Kcnf1 Prkd2
Sharpin Ccnd2 Gabarapl1 Rmi2 Clint1 Exosc5 Cnn3 Dtx3l Zfp1 Chpf2 Fkbp8 Nme3 Nphp3 Bcs1l Ptpre Reep6 Bend4 Pla1a Csrnp1 SERHL2 Litaf Cpap Tmc4 Cers6 Zfp414
Pou6f1 Bak1 Dennd2d Hebp1 Nr1h3 Cxcl9 Ramp1 Wrn Hddc3 Gon4l Nxpe4 Cacna1b Cemip2 Sdk2 Gulp1 Dcp1b Ca6 Trmt10a Ifi35 Mme Htra2 Ube2d3 Lmf1 Kcnip1 Sgms2
Nav1 Veph1 Smpdl3b Tnpo2 Chic1 Eif4e3 Enpp1 Tom1 Lap3 Pglyrp1 Samd5 Ackr2 Prm2 Eif5a2 Ccl27a Msrb2 Tnfrsf1a Zbtb7c Rcn1 Ptx3 Dapk1 Kank1 Fbxo21 Hspb2 Vhl
Espn Pcdhb1 Tox4 Usp10 Colgalt2 Trpa1 Tmem108 Pxmp4 Hoxb9 Blmh Tecr Eif2a Amotl2 Galnt2 Plrg1 Map3k4 Tmod2 Lamc1 Klhdc8a Zfp667 Ctso Arhgef6 Rsrc1 Cask Mex3a
Timp1 Trex1 Ppp1r36 Gmppb Isg20 Etv5 Eci1 Tjap1 Coro2b Med22 Tmem229b Amigo2 Ifitm10 Slc72a1 Ak4 Plat Ptprm Isyna1 Acp2 Hspb6 Zfp687 Fpgt Mgst1 Sting1 Ssr2
Bid Elf2 Tmem143 Entrep1 Psma7 Adamts6 Prom1 Hectd2 Slc27a6 Rnf39 Ppid Serpinh1 Slc26a1 Def6 Mtnap1 Plce1 Tpra1 Ppa1 Megf8 Irf1 Tcf7l1 Cemip Irf9 Abhd2

Study: GSE153189
